Tiabendazole
Homo sapiens, Enrichr library LINCS L1000 Chem Pert Consensus Sigs

Set type: genes differentially expressed after treatment with a drug or compound
Resource: https://maayanlab.cloud/sigcom-lincs/#/Download

Up-regulated or higher (246):
RAPGEF4, REEP1, CANT1, SLC44A4, GGH, MRPS12, PLAC8, COL5A1, PSD3, POLR2I, GCHFR, SKP2, SLC22A4, LUM, RABEPK, TRMT5, GATA2, PLN, ACTA2, DEPTOR, SLC2A5, KCNJ2, SDC1, MYBPC2, ARNT2,
S100A4, MMP11, NRIP3, SORD, HDHD3, C1QTNF3, COL3A1, ANOS1, PDGFC, SUPV3L1, LTF, ZNF395, NUDT15, PRPF4, PROCR, QDPR, PLPP2, ALCAM, SUGCT, NEDD4, TSEN2, FKBP4, GZMA, CENPX, RNF167,
EVI2A, MRPL12, P4HA1, LYZ, CDC42SE1, CEMIP, ENPP1, ASPN, TXNDC9, NVL, LGR5, SYNGR2, VDAC1, CCNE2, TK1, RAB40B, RIN2, PON3, FCER1A, SDHAF3, ARPC4, ADAMDEC1, DEGS1, PTPRCAP, NUAK1,
CIAO3, LOXL2, HNMT, GRWD1, BANK1, TMEM158, SLC26A3, IFI6, NEFH, IL20RA, PSPH, SOX9, ISG20L2, PGF, PLXNC1, VEGFA, TRIM14, RCN2, ID1, SCML1, SAMSN1, FASTKD3, NUTF2, MCM5, NR2F1,
PON2, CA2, PIP, ECM2, HPGD, PRR16, VEGFC, STUB1, OGFOD3, PRPS2, SRSF6, MBOAT7, MAP7, RELB, NKX2-2, ZWINT, ABCC3, HAT1, NUSAP1, PRKACB, CD40, PHTF2, MYBPC1, TESK1, KRR1,
TMEM106B, TMEM45A, EDNRA, POSTN, COMMD8, TFR2, PCLAF, THY1, TIMM9, RAD51C, COQ8A, ROBO1, TIMM13, ATP6V1G1, DIPK1A, THAP7, SCAND1, POLE3, TIMM8B, TOX3, RPA3, COL11A1, INHBA, ENPEP, ACSL5,
EPB41L4B, PRKAG2, IFRD2, TGFBI, PID1, SORL1, FIS1, CDCP1, ADORA2B, BASP1, AHCY, NSL1, PPP1R2, TMEM38B, RYR1, PTPRC, ISG15, PRR15L, MRPS16, DCXR, MMP9, LDLRAD4, VPREB3, CASP2, S100A2,
CHN2, CLGN, COL10A1, MNDA, ITGB4, LGALS4, MTRR, TARDBP, IGFBP3, COL4A5, AGPAT5, HINT1, MAP3K5, CDC42, PTGES, SERHL2, JCHAIN, NAT1, CXCL9, GREM1, MARCKSL1, NSA2, SEMA3C, GOLIM4, PLAT,
EGLN3, PLEKHA5, LRRC47, SLIRP, CLC, SUB1, CXCL13, SNAI2, ENPP2, EPHA3, PLAAT1, ANGPT2, SLBP, BTBD3, GRIA2, PAX5, LOX, S100A9, SETMAR, IFIT1, CYBB, PCSK6, TACC3, FKBP14, TCL1A,
TMEM204, ADI1, AMIGO2, CYTL1, GPR37, APOC1, RAMP1, SCUBE2, CST7, TGFB1, SNRPE, CDCA4, GBP1, GALNT7, SMPDL3A, TBC1D9, RSL1D1, SCO2, CSF2RB, SRI, UBE2C

Down-regulated or lower (247):
AACS, ABAT, ABHD4, ABLIM1, ACKR1, ADAMTS1, ADH1B, ADM, AFF1, AHCYL1, AHNAK, AKAP12, AKR1B10, AKR1C1, AKR1C2, AKR1C3, ALB, ALDH1A1, ALDH1A2, ALDH1A3, ALDH2, ALDH3B1, ANK2, ANXA5, APOD,
AQP1, ARHGAP29, ASCL1, ASRGL1, ASXL2, ATF3, ATP6V1D, ATXN7, BEX1, BPGM, BPIFA1, C7, CALCA, CAMK2N1, CAV1, CBS, CCN5, CD34, CDH1, CDKN1A, CES1, CFD, CHD7, CHRDL1, CLDN10,
CLDN3, CLEC3B, CLIP3, CLU, CNOT4, COL9A3, CORO1C, CRABP1, CRABP2, CRCT1, CREB3L2, CRISP3, CRNN, CRYAB, CSTB, CTSD, CTTN, CX3CL1, CYBA, DAPK1, DDHD2, DDX42, DHRS2, DHRS9, DIAPH1,
DLD, EGR1, EGR3, ELOVL2, EMP1, FAM107A, FBLN5, FGA, FGB, FGFR1, FGG, FGL1, FMO2, FN1, FNBP1, FNBP1L, FNBP4, FOLR1, FOSB, FOXC1, FXYD2, FZD6, GAB2, GABARAPL1, GAS7,
GDF15, GDPD3, GLDC, GNAQ, GOLGB1, GOLT1B, GPC3, GPM6B, GPX3, GREB1, GULP1, HEATR1, HERC1, HIPK1, HMOX1, HTATIP2, ID4, IGFBP5, IGFBP6, IGSF3, ITGA7, ITGB1BP1, ITM2A, JAM2, KAZN,
KIAA0753, KLC1, KLF10, KLF6, KLF7, KLK10, KLK11, KLK13, KLK8, KRT15, KRT18, KYNU, LCN2, LMO3, LRP1, LTA4H, MAL, MAPKAPK2, MAST4, MDFIC, MGLL, MGP, MIA, MMP19, MSLN,
MT1E, MT1H, MT1HL1, MT1M, MT1X, MUC5B, MYH10, NAV2, NCK1, NINL, NOP53, NOTCH2NLA, NPIPB3, NR4A1, OGA, OSBPL9, PDZK1IP1, PELI1, PELI2, PHIP, PHLDA1, PIK3C2A, PITX1, PLA2G2A, PLIN2,
PPFIA1, PPL, PPP1R13B, PPP1R15A, PRUNE2, PSIP1, PTGIS, RAB11A, RAB11FIP1, RANBP9, RASA4, RASGRP1, RBP4, RHCG, RHOB, RNF11, RPL13, RPS5, RPS6KA2, RRAGC, RRAGD, RUFY2, SAT1, SCN3A, SCNN1A,
SEC14L1, SELENOP, SEMA3G, SERPINA3, SERPINA5, SERPINB2, SFRP1, SFTPA2, SFTPB, SFTPC, SIRT3, SLC35G2, SLC43A3, SNX1, SOX10, SSH1, SYNPO, TACC1, TACSTD2, TALDO1, TAOK3, TF, TFPI, TGFBR3, TIPARP,
TLE4, TLR4, TM4SF1, TNFRSF21, TNIP1, TNS1, TNXB, TPD52L1, TRAM1, TRAPPC3, TSPAN7, TTC39A, TUBB2A, TUBB2B, UCHL1, VAT1, WNK1, XPOT, ZFAND5, ZFP36, ZNF264, ZNF586
